Gene list: IQ 1_NCI-H1792
Species: Homo sapiens
Database: Harmonizome dataset Tahoe Therapeutics Tahoe 100M Perturbation Atlas
Description: IQ 1 perturbation in NCI-H1792 cell line (Tahoe Therapeutics)
Set type: drug perturbation
Association: gene-drug perturbation associations by differential expression of gene following drug perturbation
Measurement: gene expression by RNA-seq

Increased expression (100):
FN1, GAPDH, AKAP12, FTH1, VIM, ITPR1, IGFBP3, CAMK1D, TIMP1, SDK1, PITPNC1, TMSB10, LOX, B2M, ABTB2, CDH13, HMGA2, VEGFA, STC1, LOXL2, HIVEP2, FAM20C, CXCL8, MAGI2, AGAP1,
GLCCI1, NHS, TMSB4X, SEPTIN9, EEF2, ADM, LOC102724023, ANGPTL4, MACF1, NRG1, PDGFA, MT2A, TGFB1, TFPI2, GFPT2, CD44, HLA-B, ANTXR2, MAML3, AADAC, RPS19, PKM, RNF213, HIPK2, SERPINE1,
APBB2, PMEPA1, FTL, NTN4, MTSS1, CA12, ITGA2, GRB10, IFI6, HSP90AA1, RPL31, MSRB3, LDHA, ASPH, NAV1, ECE1, NAV2, INTS6, MAP4K4, COL7A1, MYC, IFI44L, PPP1R15A, MYO10, TGM2,
TPT1, SFTPA2, ENO1, EXT1, SIPA1L1, RPL7A, RPS8, PLOD2, PRG2, RPS17, GALNT18, CLMP, RPL19, ENO2, CYP1B1, NCOR2, LRRFIP1, FBN1, ADAMTS14, RPS29, RPL37A, MCL1, GBE1, C1R, SRRM2

Decreased expression (100):
NAMPT, HSPA5, RBM39, HIF1A, HSP90B1, ELL2, GOLGA4, FNDC3B, NPC1, OGA, KDM3A, RICTOR, ZNF292, KMT2C, NCOA7, PIK3C2A, CTNND1, ITGB1, ATP13A3, SPAG9, OSMR, MON2, SBF2, USP3, SRP54,
RB1CC1, KDM2A, CD55, MAP3K2, TAF1D, COG5, FBXL13, LMAN1, RAB1A, RBMS3, USP34, UBR5, TAS2R14, GCC2, MORF4L2, UBA6, CD109, BIRC6, CANX, MARCHF6, MIS18BP1, AP3B1, SEC31A, TXNRD1, SPRED2,
UGCG, NBAS, PTPRR, ZFC3H1, NF1, FOXO3, ITCH, GPC6, YME1L1, PJA2, LCORL, DLG1, CNOT2, XPO1, KLF7, FRMD5, VMP1, SUCO, NEK7, ESCO1, NIPBL, STRN3, RTN4, PHIP, HSPD1,
PELI1, TENT5A, POU2F1, AHR, PRELID2, GPRC5A, JMJD1C, AGFG1, ARF4, TRIO, MYOF, TBC1D5, PDK3, CAPZA1, CDK17, PARD3, FHIP1A, RAB27B, CEP95, SEC24A, NKTR, ZFR, POM121C, ARID4B, BLZF1
